Organism: Homo sapiens
Source: BioGRID ORCS
Library: GECKO v2 (CRISPRn, knockout, Cas9)
Format: Pool, positive and negative selection
Genes scored: 21926
Analysis: MaGeCK
Hit criterion: Score.1 (Log2FC) < 0.0 AND Score.2 (p-Value) < 0.01 OR Score.1 (Log2FC) > 0.0 AND Score.3 (p-Value) < 0.01
Study: Wei LH (2023)

Hits (441):
GET4, BAG6, MIR148A, DNAJC24(DPH4), NonTargetingControlGuideForHuman_0380, NAA15, GET3, KANSL2, RPL28, CNN1, USP10, WDR6, UBL4A, DHX36, NELFB, CFAP77, CEP120, NonTargetingControlGuideForHuman_0605, PTPRR, CAMK2B, NonTargetingControlGuideForHuman_0003, MIR5091, QRFP, YIPF6, AEBP1,
UBTF, MIR1268A, NAA10, DPH1, STRAP, SYNGAP1, CHMP4C, OR56A5, RNF126, METTL14, TSPAN19, INPP4B, TACC3, TRMT6, NUDCD3, RPL3, SRP14, BRSK2, MIR6780B, SRSF5, EEF1AKMT2, ACSL6, UQCR11, GGCT, ECM2,
ITGA9, HOXA9, EOMES, INMT, SOX4, ARHGAP42, ZNF706, WIPF3, STK26, IVNS1ABP, IFNGR1, H1-1, CHMP3, NAV3, TIAL1, MAGEC3, CSN3, KISS1, NDFIP1, NonTargetingControlGuideForHuman_0880, GPM6B, CEP295, CDC50B, RAMP3, CTSF,
MPZL3, YPEL1, DAGLB, LFNG, C3orf18, CNOT11, DSP, ZNF831, SLC2A5, ZNF407, TCEAL4, CRYBA2, LCN15, ARMC5, NonTargetingControlGuideForHuman_0639, MIR134, MYPOP, PPAN, TPH2, CCDC160, RAP1A, MVB12B, ZC3H11D, CCZ1B, LANCL2,
HNRNPA2B1, PSPN, TECR, NGF, ENG, SAFB2, STKLD1, FBXL18, LTB, DNASE2, 401052, LMCD1, FBXW9, OR51A2, IRF9, ABCB11, PIGY, S100PBP, NIPSNAP2, IGF2, TYW3, HOXA13, OR11H1, AGL, TNPO1,
TASP1, EGFL8, SPANXA1, SERBP1, DENND1A, NMRK1, ST6GALNAC4, TTC16, FLJ22184, ZBTB12, ANKRD13C-DT, ARRDC3, PWWP3A, RAPH1, FKBP14, LINC02982, BDKRB1, ZSCAN22, SAXO5, TRAF1, FRMD3, AQP8, ZEB2, DPH2, PRH2,
TTC21B, PLXNA3, PLA2G2F, GNA12, SOX11, ZSCAN4, ZNF160, LARGE1, NUDT1, ODF2, CRKL, GET1, MIDEAS, COX14, TAF8, C1orf146, OR2A7, SERGEF, RNF145, GLI2, ZKSCAN2, TMEM45B, D2HGDH, RPL10A, NonTargetingControlGuideForHuman_0356,
GTPBP4, NUCLEOLIN, SPANXB1, NonTargetingControlGuideForHuman_0262, DTX2, NOL3, NonTargetingControlGuideForHuman_0633, RPL37, EPB42, TREM2, NCBP3, DNAJC2, MIR4648, WIF1, LAMC2, CAPN8, PACSIN1, HLA-C, ZNF133, GNRH2, RAB33A, OR5AN1, CCT2, SLC71A2, SPANXD,
FBXO9, ELF4, CKS1B, MELTF, GAL3ST4, UBQLN1, DENR, ATG16L1, BARHL2, RABGGTB, S100G, DPH7, NT5C1B, PRMT2IP, RELCH, SNRPE, UXT, ZFAND6, SULT1A3, IFNL2, EPHB1, S100A7, HYI, TACC1, UROD,
MIR4488, HSD11B2, NDUFA1, HOXB1, IFNA7, FAM107B, OR5AU1, PTPRCAP, CUL5, UBB, YME1L1, NCF2, ST8SIA6, NT5M, SPCS2, OLFM2, SETDB2, ARSF, AGTR1, MIR380, SLITRK4, F13A1, YARS2, MRPL39, INTS10,
SCARF1, SLC25A44, EML6, GPI, HSD17B14, SUPT3H, KMT2B, NFASC, MTRES1, LAMP2, MPZL2, MIR548Q, BCORL1, MIR6131, MIR4297, PLEK2, COQ6, GPR52, ZNF781, CDK2, SFXN2, DCAF7, TBX6, ADCY8, RALGDS,
OR6S1, MIR7158, PARP1, PDE12, HSF1, KLRB1, CARM1, AMZ2, MIR1304, CSNK1A1L, GALNT7, DPH6, SLC9B1, VEZF1, CCNT1, MSLN, NDUFS2, PINX1, SUDS3, RETREG3, SLC14A2, CENATAC, NonTargetingControlGuideForHuman_0646, AFAP1, SYT14,
MCRIP1, RHBDF1, CLCN5, RBPJ, SCCPDH, COX6B1, STRN3, AGAP5, ASH2L, NOTCH2NLA, POU2AF3, DNAJA1, AIFM1, ATP5PD, EEF1A1, CASR, RD3, TMEM263, OR5T2, SIN3A, DHCR24, RSAD1, JKAMP, CLEC18C, NonTargetingControlGuideForHuman_0248,
NDUFAB1, MIR4650-2, ENO1, MIR221, MIR133A1, ORAI3, UBE2M, HNRNPK, NonTargetingControlGuideForHuman_0019, PRRT2, MIR1973, AMDHD1, RLIM, LENG8, PFN1, SLC7A6OS, ABHD14B, MIR5197, HSD17B10, MIR4429, CZIB, ATXN2L, LRRC37A, RAB5IF, ARHGDIG,
GIMAP6, COA7, PER1, PPID, COLGALT2, SLC25A20, TLCD3B, CDK11B, POLR3B, PRELID3B, HSPBAP1, MIR8083, NonTargetingControlGuideForHuman_0276, MIR3186, SENP6, MIR4482, CARS2, NDUFA9, EEF2, GLG1, ST20-MTHFS, MIR4286, RNPS1, ATPAF2, APEX2,
MIR340, MIR888, ZFP36, IPO9, UTP23, DLD, MIR3686, HNRNPF, MIR4444-1, ZRANB2, CDKN3, NUDCD1, NDUFAF3, ACHE, PIK3C2B, MIR3973, MIR1972-1, HSPA8, TRMT1, MIR5194, MRPL13, CENPU, NonTargetingControlGuideForHuman_0330, MIR5087, MIR1260B,
EIF2S1, H2AC25, DNAJB6, NRDC, RAMP2, MIR501, PGAM1, MIR8077, CHMP2A, MIR6785, GTF3C6, ELOB, MIR6772, TPI1, MIR6859-1, MOB1A, KIF7, GAGE10, MIR671, DARS2, MIR193A, TPT1, POLR2M, YARS1, MIR8086,
MIR302B, PSMB4, NDUFB10, MIR6738, MIR326, MIR7151, FAM3C, SCN1B, NonTargetingControlGuideForHuman_0315, SLTM, NonTargetingControlGuideForHuman_0312, MIR6088, MIR7851, EIF2A, MIR3929, MIR663B

Screen: Increased/decreased viral programmed -1 ribosomal frameshifting (-1 PRF) in HEK293T
A reporter-based genome-wide CRISPR/Cas9 knockout screen was carried out to identify  human host modulators of SARS-CoV-2  programmed -1 ribosomal frameshifting (-1 PRF), a process used by coronaviruses to regulate the translation of their polycistronic viral RNAs.   A dual fluorescent protein-based reporter was used in this knockout screen to quantify SARS-CoV-2 -1 PRF efficiency. Gene hits with negative log fold changes (LFCs) are -1 PRF suppressors and those with positive LFCs are enhancers. (14-day timecourse)
Cells: HEK293T (Embryonic Kidney Cell Line)
Setup: Timecourse, 14 Days
Phenotype: regulation of viral programmed -1 ribosomal frameshifting (-1 PRF)
